Mouse Forebrain Cholinergic Neuron Markers PMID19013282
Mus musculus, Enrichr library HDSigDB Mouse 2021

Study: PMID:19013282
Set type: gene signatures collected for Huntington's disease research
Resource: https://www.hdinhd.org/

Genes (942):
Abca7, Abcc10, Abhd11, Abhd18, Acadl, Accs, Ache, Acly, Acyp2, Adamts10, Adck2, Adcy2, Adcy8, Adgrf5, Aen, Agtrap, Aip, Akip1, Alg14, Alg9, Amigo1, Amigo2, Anapc10, Anapc11, Anapc15-ps,
Angpt4, Ankrd12, Ankrd13c, Ankrd2, Ankrd42, Antkmt, Anxa5, Aopep, Ap2s1, Apip, Apoa2, Aptx, Araf, Arf6, Arhgap12, Arhgdig, Arl16, Arl6ip4, Armcx6, Asap1, Asb1, Asb18, Asb2, Ate1, Atg9b,
Atp13a3, Atp1b3, Atp6v0b, Atp6v1b2, Atp6v1g1, Atp8b3, Aup1, Aurkaip1, B3gat3, B4galnt4, Bag1, Bax, Bcas2, Bcor, Best1, Bet1, Birc3, Bloc1s6, Bmerb1, Bola2, Bola3, Borcs6, Borcs8, Brd9, Brdt,
Bri3, Bscl2, Cabp7, Cacna1h, Cacnb3, Calm1, Calm2, Calm3, Capn10, Capns1, Casp1, Cbfb, Ccbe1, Ccdc107, Ccdc124, Ccdc127, Ccdc159, Ccdc192, Ccl17, Ccny, Cd164l2, Cd40, Cd44, Cd55, Cd79a,
Cda, Cdadc1, Cdc25a, Cdc50a, Cdh13, Cdh15, Cdkn1a, Cdkn3, Cdpf1, Cds2, Cebpzos, Cela3b, Cend1, Cenpl, Cenpm, Cenps, Cenpw, Cep112, Cers4, Ces5a, Cftr, Cggbp1, Cgref1, Chchd1, Chchd3,
Chd6, Chml, Chp1, Ciapin1, Cib2, Cilp, Cisd3, Cit, Ckap4, Cks1b, Clcn6, Clgn, Clpp, Cmas, Cmc1, Cmc2, Cmpk1, Cmss1, Coa5, Colec11, Commd7, Commd9, Coprs, Cops7a, Coq7,
Coro2a, Cox14, Cox16, Cox19, Cox20, Cox6a2, Cpne4, Cpne8, Cptp, Crabp1, Crabp2, Crhr1, Csf1, Cstb, Ctbp2, Cthrc1, Ctnnbip1, Ctxn2, Cuta, Cxcl14, Cyb561d2, Cyb5r1, Cyb5r3, Cygb, Cyp20a1,
Cyp39a1, Cyth1, Cyth2, Czib, Dapl1, Dcaf7, Dctn4, Dcun1d5, Ddah1, Dennd6a, Denr, Dgcr6, Dgkk, Dhcr24, Dhps, Dleu7, Dll3, Dnah11, Dnajc2, Dnase1l1, Dnlz, Dohh, Dpm2, Dr1, Drc8,
Dscam, Dusp15, Dusp26, Dusp28, Dut, Dydc2, Dynll2, Dynlt3, Ebf4, Ecd, Ece2, Ecel1, Edem1, Eef1akmt1, Eef1akmt2, Eef1e1, Efcab10, Egfl7, Ehbp1l1, Elavl2, Elfn1, Eloc, Elof1, Elp5, Emb,
Emc6, Emc9, Eme2, Endod1, Enho, Eno3, Entpd5, Epha5, Ergic1, Ergic3, Etfrf1, Exoc6, F2r, Fabp3, Fads3, Faim, Fam111a, Fam131c, Fam174b, Fam220a, Fam221a, Fam229b, Fam3a, Fam72a, Fancd2,
Fancl, Far1, Fbxo42, Fbxo9, Fchsd1, Fdps, Fgf1, Fggy, Fhit, Fjx1, Fkbp1b, Fkbpl, Flot1, Flvcr1, Flywch2, Fnta, Frzb, Fstl5, Fuca1, Fundc2, Fxyd2, Fxyd6, Gal, Galnt18, Galntl6,
Galr3, Gatd1, Gbx2, Gcat, Gch1, Gchfr, Gde1, Gdnf, Gemin7, Get1, Get4, Gfer, Ggact, Ggct, Ghitm, Gins2, Glipr1, Glra2, Glrx2, Gmds, Gmnn, Gna13, Gnb1l, Gng2, Gng4,
Gnpda2, Gnpnat1, Gosr2, Gpaa1, Gpatch4, Gpn2, Gpr176, Gpr45, Gpx2, Gpx3, Gpx4, Grem1, Grtp1, Gsc2, Gsg1l, Gtpbp6, H2ac19, Haus4, Haus8, Hcfc1r1, Hcn3, Hcrtr1, Hebp2, Hecw1, Hes6,
Hfe, Higd1a, Hint3, Hjv, Hnf1a, Hopx, Hpcal1, Hps6, Hrh1, Hsd17b12, Hspa12b, Hspb1, Hspb8, Hspe1-rs1, Htatip2, Htr1a, Hyi, Iah1, Idh3b, Idnk, Ier3, Ifi35, Iftap, Ighm, Il13ra1,
Il1r2, Il34, Inafm1, Inca1, Inpp4b, Insig1, Insig2, Insrr, Ip6k2, Isca2, Iscu, Isl1, Itga3, Itgae, Itgb1, Itgb3bp, Jag2, Jmjd4, Jmjd7, Jpt1, Kank4, Kansl2, Kat5, Kcmf1, Kcnc2,
Kcnk12, Kcnmb2, Kcnu1, Kctd6, Kiss1r, Kiz, Klf6, Klhdc8a, Klhdc8b, Klhl8, Klrg1, Kmt5c, Knop1, Krt19, Krtcap2, Lamtor2, Lbhd1, Lce3c, Ldoc1, Leprotl1, Lhfpl5, Lhx8, Limk2, Lipa, Lmbr1,
Lmf2, Lnx1, Lrp11, Lrp3, Lrrc75a, Lrrc75b, Lsm12, Lsm5, Lst1, Ltk, Lypd1, Lyrm2, Lysmd1, Lysmd4, Magi3, Manf, Maoa, Maob, Map1lc3a, Map1lc3b, Map2k5, Map3k6, Map6, Mapk3, Marchf4,
Mcub, Mea1, Meaf6, Med28, Med29, Med30, Med31, Mef2b, Meis3, Mepce, Mest, Mettl1, Mettl26, Mettl27, Mfsd1, Mfsd6, Mgmt, Mgst2, Micos13, Mien1, Misp3, Mlec, Mmp15, Mmp24, Mob2,
Mob3a, Morn2, Mpdu1, Mpnd, Mrap2, Mrgpre, Mrnip, Mrpl13, Mrpl23, Mrpl28, Mrpl3, Mrpl33, Mrpl43, Mrpl44, Mrpl52, Mrpl58, Mrps10, Mrps14, Mrps15, Mrps18a, Mrps2, Mrps21, Mrps34, Mrps6, Mtap,
Mtfr1, Mtfr1l, Mthfsd, Mtm1, Mtor, Mtss1, Mtss2, Mttp, Mturn, Mvk, Mxra7, Mycbp, Mydgf, Mypn, Myrip, Mzt1, Nab1, Nagk, Ncald, Ndufa11, Ndufa13, Ndufa2, Ndufa3, Ndufb1, Ndufb2,
Ndufb4, Ndufb7, Ndufs5, Ndufv3, Nek3, Nfs1, Ngfr, Ninj1, Nipsnap3b, Nkain1, Nme1, Nme2, Nme6, Nmrk1, Nol12, Nol3, Nop10, Nos1, Nos3, Nphp1, Npnt, Nqo2, Nr1h4, Nr2c2ap, Nras,
Nrip3, Nsmf, Nt5c, Ntn1, Ntn4, Ntrk1, Ntsr1, Nubp1, Nubp2, Nudt1, Nudt8, Nup43, Nxn, Nxnl2, Oaz2, Olfm1, Olfm4, Ooep, Opn3, Oprd1, Ost4, Ostc, Ostf1, P2rx3, Pabpc1l,
Pank2, Panx1, Paox, Papola, Patl2, Paxx, Pbdc1, Pcbd1, Pcbd2, Pced1a, Pcmt1, Pcnx4, Pcsk1, Pctp, Pdcd5, Pdgfra, Pdlim5, Pdzk1ip1, Pelp1, Pex11g, Pex16, Pfdn1, Pgpep1, Pgs1, Phf1,
Phf23, Pigb, Pigk, Pigu, Pik3cd, Pik3ip1, Pip5k1a, Pip5k1b, Piwil2, Pla2g12a, Plbd2, Plcz1, Plin2, Plp2, Plpp2, Plpp4, Pmvk, Pnma3, Pole4, Polr1d, Polr2h, Polr2k, Polr2l, Polr3k, Pomgnt1,
Pomp, Pop5, Popdc3, Ppcs, Ppfia4, Ppihl, Ppil3, Ppp1r12c, Ppp1r14c, Ppp1r35, Ppp2r3c, Ppp2r5b, Ppp3cb, Prcd, Prdx4, Preb, Prelid1, Prim2, Prima1, Primpol, Prkcz, Prkn, Prmt2, Prorp, Prrc1,
Prrg2, Prss36, Prune2, Psen2, Psmb1, Psmb10, Psme2, Ptdss1, Ptdss2, Ptger2, Ptger3, Ptrh1, Pts, Pura, Qpct, Qpctl, Rab11a, Rab24, Rab3b, Rab3d, Rab4b, Rac3, Racgap1, Rangrf, Rassf6,
Rassf7, Rbis, Rbks, Rbm11, Rbm18, Rbx1, Rcc1, Rcc1l, Rcn1, Rec114, Reep1, Reep5, Ret, Rexo2, Rfk, Rflna, Rflnb, Rgs10, Rgs12, Rgs3, Rhbdd3, Rhebl1, Rims3, Rmdn1, Rnaseh2b,
Rnaseh2c, Rnasek, Rnasel, Rnf11, Rnf41, Rom1, Rpa3, Rpf2, Rpl37a, Rpl37rt, Rpl7l1, Rpp14, Rps27l, Rpsa, Rrp7a, Rspo1, Rspo4, Rufy2, Rwdd1, S100a10, S100a11, S1pr3, Sap18, Sar1a, Saxo2,
Sbspon, Sc5d, Scgn, Scn9a, Sco2, Scoc, Sdf2l1, Sdhaf4, Sec11c, Sec61g, Selenoh, Selenov, Sem1, Senp8, Serf2, Serpine2, Serpinf1, Sgcb, Sgms2, Sh3bgrl2, Sh3bgrl3, Sh3glb1, Shisa5, Sirt6, Skap1,
Slc10a3, Slc10a4, Slc18a2, Slc18a3, Slc1a6, Slc25a1, Slc25a26, Slc25a27, Slc25a38, Slc25a39, Slc25a53, Slc29a1, Slc29a4, Slc2a6, Slc30a9, Slc35a1, Slc35a3, Slc35b2, Slc35f2, Slc35h1, Slc39a11, Slc52a2, Slc5a7, Slc6a15, Slc6a16,
Slc6a3, Slc7a14, Slc9b2, Slco3a1, Slirp, Sln, Smco4, Smim10l2a, Smim12, Smim26, Smpd1, Smtnl2, Smyd2, Sncg, Snrnp25, Snrpn, Sntb1, Sntg1, Snurf, Snx21, Snx6, Socs2, Spag4, Spata24, Spats1,
Sphkap, Spns3, Spr, Spsb2, Sqle, Srd5a3, Sri, Srp14, Srp9, Srr, Srxn1, Stbd1, Stk32b, Stmn2, Stoml1, Stt3b, Stub1, Sumf2, Surf2, Susd2, Svip, Swi5, Syce2, Sync, Syngr3,
Synj2bp, Tacr3, Tarbp2, Tbc1d7, Tcea2, Tcf25, Tcta, Tekt2, Ten1, Tesl2, Tfr2, Th, Timcc, Timm10b, Timm13, Timm17a, Timm17b, Timm22, Timp2, Tinf2, Tle2, Tle6, Tm2d3, Tmbim4, Tmem114,
Tmem117, Tmem120a, Tmem126a, Tmem128, Tmem132e, Tmem141, Tmem144, Tmem147, Tmem176a, Tmem176b, Tmem183a, Tmem192, Tmem200a, Tmem202, Tmem208, Tmem238, Tmem242, Tmem248, Tmem256, Tmem41a, Tmem51, Tmem65, Tmtc2, Tnfrsf21, Tnfsf13b,
Tnmd, Tomm5, Tomt, Tpbgl, Tpgs2, Traf3ip2, Trappc1, Trim45, Trim62, Triqk, Trmt112, Tro, Trpc3, Trpm4, Trpv2, Trub2, Tsacc, Tsen15, Tspan17, Tspan18, Tspan31, Tspan33, Tspan6, Tsr3, Ttc34,
Ttc39a, Ttc39c, Ttll8, Ttpal, Tubb3, Tusc1, Txndc17, Txnl4a, Txnrd2, Uap1, Uba6, Ube2a, Ube2d3, Ube2l3, Ube2t, Ube2w, Ubl4a, Ubl5, Ufc1, Ufm1, Ufsp1, Ufsp2, Uhmk1, Unc119, Uqcc2,
Uqcc3, Uqcr10, Uqcrh, Uros, Use1, Usf1, Usp14, Usp46, Usp50, Uts2r, Uxt, Vezt, Vgll3, Vil1, Vkorc1, Vma21, Vpreb1a, Vps11, Vps36, Vps51, Vps53, Vwc2l, Wdr31, Wdr70, Wdr83,
Wif1, Wipi1, Wnt11, Yif1a, Yjefn3, Ykt6, Zap70, Zar1, Zbtb8os, Zcchc17, Zdhhc6, Zhx3, Zic1, Zic4, Znrd2, Znrf2, Zswim7
